Set: CPC006 VCAP 6H-wortmannin-10.0
Species: Homo sapiens
Database: Enrichr library LINCS L1000 Chem Pert
Set type: genes differentially expressed after treatment with a drug or compound
Resource: https://clue.io/

Up-regulated or higher (105):
- CLPX (caseinolytic mitochondrial matrix peptidase chaperone subunit X)
- CXCL11 (C-X-C motif chemokine ligand 11)
- EP400 (E1A binding protein p400)
- ARHGAP33 (Rho GTPase activating protein 33)
- ARID5B (AT-rich interaction domain 5B)
- CFAP68 (cilia and flagella associated protein 68)
- ARHGAP28 (Rho GTPase activating protein 28)
- AKT1 (AKT serine/threonine kinase 1)
- CERS4 (ceramide synthase 4)
- HAUS5 (HAUS augmin like complex subunit 5)
- GTF2H2B (general transcription factor IIH subunit 2B (pseudogene))
- CA12 (carbonic anhydrase 12)
- IGHM (immunoglobulin heavy constant mu)
- CYP39A1 (cytochrome P450 family 39 subfamily A member 1)
- CALD1 (caldesmon 1)
- CALU (calumenin)
- ATN1 (atrophin 1)
- CAPN10 (calpain 10)
- FOXF1 (forkhead box F1)
- HDGFL3 (HDGF like 3)
- CCDC144A (coiled-coil domain containing 144A)
- ARHGAP32 (Rho GTPase activating protein 32)
- JPT2 (Jupiter microtubule associated homolog 2)
- HBB (hemoglobin subunit beta)
- POLE2 (DNA polymerase epsilon 2, accessory subunit)
- ACSF2 (acyl-CoA synthetase family member 2)
- DRD4 (dopamine receptor D4)
- HOMER2 (homer scaffold protein 2)
- JUN (Jun proto-oncogene, AP-1 transcription factor subunit)
- ECH1 (enoyl-CoA hydratase 1)
- ITPR1 (inositol 1,4,5-trisphosphate receptor type 1)
- EIF5A (eukaryotic translation initiation factor 5A)
- LOXL1 (lysyl oxidase like 1)
- AIPL1 (AIP like 1 HSP90 co-chaperone)
- SYK (spleen associated tyrosine kinase)
- CLCN7 (Cl-/H+ antiporter 7)
- CNTNAP2 (contactin associated protein 2)
- SPACA9 (sperm acrosome associated 9)
- TLCD3A (TLC domain containing 3A)
- NOTCH1 (notch receptor 1)
- STX1A (syntaxin 1A)
- CTF1 (cardiotrophin 1)
- PWP1 (PWP1 homolog, endonuclein)
- ARIH2 (ariadne RBR E3 ubiquitin protein ligase 2)
- COL1A1 (collagen type I alpha 1 chain)
- CLEC7A (C-type lectin domain containing 7A)
- CRB1 (crumbs cell polarity complex component 1)
- MEAK7 (MTOR associated protein MEAK7)
- PKIG (cAMP-dependent protein kinase inhibitor gamma)
- ADCYAP1 (adenylate cyclase activating polypeptide 1)
- GTF2E2 (general transcription factor IIE subunit 2)
- LHX1 (LIM homeobox 1)
- HIGD1B (HIG1 hypoxia inducible domain family member 1B)
- ENSA (endosulfine alpha)
- CBFA2T2 (CBFA2/RUNX1 partner transcriptional co-repressor 2)
- ANKRD10 (ankyrin repeat domain 10)
- MAP2K5 (mitogen-activated protein kinase kinase 5)
- CACYBP (calcyclin binding protein)
- HIGD2A (HIG1 hypoxia inducible domain family member 2A)
- VAMP2 (vesicle associated membrane protein 2)
- NAXD (NAD(P)HX dehydratase)
- SKIC2 (SKI2 subunit of superkiller complex)
- MIA2 (MIA SH3 domain ER export factor 2)
- NPRL3 (NPR3 like, GATOR1 complex subunit)
- ADCY3 (adenylate cyclase 3)
- STX16 (syntaxin 16)
- TP53BP1 (tumor protein p53 binding protein 1)
- GNAS (GNAS complex locus)
- RAP1GAP (RAP1 GTPase activating protein)
- MEST (mesoderm specific transcript)
- PKP3 (plakophilin 3)
- LARP4 (La ribonucleoprotein 4)
- LRBA (LPS responsive beige-like anchor protein)
- CD6 (CD6 molecule)
- GAR1 (GAR1 ribonucleoprotein)
- HCCS (holocytochrome c synthase)
- AKR1C3 (aldo-keto reductase family 1 member C3)
- CDC45 (cell division cycle 45)
- ACTB (actin beta)
- CEP68 (centrosomal protein 68)
- ELAC2 (elaC ribonuclease Z 2)
- CDKN2D (cyclin dependent kinase inhibitor 2D)
- C5 (complement C5)
- CLEC4A (C-type lectin domain family 4 member A)
- SPR (sepiapterin reductase)
- CHRD (chordin)
- CCNA2 (cyclin A2)
- CFH (complement factor H)
- TUBB3 (tubulin beta 3 class III)
- ATF2 (activating transcription factor 2)
- DLGAP4 (DLG associated protein 4)
- CFAP45 (cilia and flagella associated protein 45)
- DSG2 (desmoglein 2)
- XBP1 (X-box binding protein 1)
- APOE (apolipoprotein E)
- CHRDL1 (chordin like 1)
- IGSF9B (immunoglobulin superfamily member 9B)
- TUBB4B (tubulin beta 4B class IVb)
- DNAI2 (dynein axonemal intermediate chain 2)
- ABI2 (abl interactor 2)
- CLU (clusterin)
- ABL1 (ABL proto-oncogene 1, non-receptor tyrosine kinase)
- TIMM44 (translocase of inner mitochondrial membrane 44)
- CASP6 (caspase 6)
- COX7A2 (cytochrome c oxidase subunit 7A2)

Down-regulated or lower (76):
- ACOX1 (acyl-CoA oxidase 1)
- ADAMTS8 (ADAM metallopeptidase with thrombospondin type 1 motif 8)
- AKR1C1 (aldo-keto reductase family 1 member C1)
- ALX4 (ALX homeobox 4)
- ANO10 (anoctamin 10)
- APOOL (apolipoprotein O like)
- ARHGDIA (Rho GDP dissociation inhibitor alpha)
- ARL1 (ARF like GTPase 1)
- ATRX (ATRX chromatin remodeler)
- BNIP3L (BCL2 interacting protein 3 like)
- BZW1 (basic leucine zipper and W2 domains 1)
- C10orf95 (chromosome 10 open reading frame 95)
- C6 (complement C6)
- CAMK2G (calcium/calmodulin dependent protein kinase II gamma)
- CASC3 (CASC3 exon junction complex subunit)
- CCL22 (C-C motif chemokine ligand 22)
- CD33 (CD33 molecule)
- CDV3 (CDV3 homolog)
- CEP290 (centrosomal protein 290)
- CHMP6 (charged multivesicular body protein 6)
- CLASP2 (cytoplasmic linker associated protein 2)
- CLUL1 (clusterin like 1)
- COASY (Coenzyme A synthase)
- CORO1A (coronin 1A)
- CPNE3 (copine 3)
- CPNE6 (copine 6)
- CRYZL1 (crystallin zeta like 1)
- DDX6 (DEAD-box helicase 6)
- DICER1 (dicer 1, ribonuclease III)
- DNASE2 (deoxyribonuclease 2, lysosomal)
- DPP6 (dipeptidyl peptidase like 6)
- DYRK2 (dual specificity tyrosine phosphorylation regulated kinase 2)
- EED (embryonic ectoderm development)
- ENPP1 (ectonucleotide pyrophosphatase/phosphodiesterase 1)
- FGF2 (fibroblast growth factor 2)
- FKBP4 (FKBP prolyl isomerase 4)
- FRS3 (fibroblast growth factor receptor substrate 3)
- FTCD (formimidoyltransferase cyclodeaminase)
- GABRQ (gamma-aminobutyric acid type A receptor subunit theta)
- GCNT3 (glucosaminyl (N-acetyl) transferase 3, mucin type)
- GFER (growth factor, augmenter of liver regeneration)
- GFRA3 (GDNF family receptor alpha 3)
- GPX1 (glutathione peroxidase 1)
- GRM8 (glutamate metabotropic receptor 8)
- H4C4 (H4 clustered histone 4)
- HMGCR (3-hydroxy-3-methylglutaryl-CoA reductase)
- HS3ST1 (heparan sulfate-glucosamine 3-sulfotransferase 1)
- ICAM3 (intercellular adhesion molecule 3)
- IL27RA (interleukin 27 receptor subunit alpha)
- KCTD14 (potassium channel tetramerization domain containing 14)
- LAMA3 (laminin subunit alpha 3)
- LDAH (lipid droplet associated hydrolase)
- LPGAT1 (lysophosphatidylglycerol acyltransferase 1)
- LYRM1 (LYR motif containing 1)
- MAPK13 (mitogen-activated protein kinase 13)
- MCOLN1 (mucolipin TRP cation channel 1)
- NPC1 (NPC intracellular cholesterol transporter 1)
- NR5A2 (nuclear receptor subfamily 5 group A member 2)
- PAICS (phosphoribosylaminoimidazole carboxylase and phosphoribosylaminoimidazolesuccinocarboxamide synthase)
- PIN1P1 (peptidylprolyl cis/trans isomerase, NIMA-interacting 1 pseudogene 1)
- PKLR (pyruvate kinase L/R)
- PSMG1 (proteasome assembly chaperone 1)
- RBM6 (RNA binding motif protein 6)
- RIGI (RNA sensor RIG-I)
- RMC1 (regulator of MON1-CCZ1)
- RPP38 (ribonuclease P/MRP subunit p38)
- RPS6 (ribosomal protein S6)
- RRN3 (RNA polymerase I transcription factor RRN3)
- RXYLT1 (ribitol xylosyltransferase 1)
- SBSPON (somatomedin B and thrombospondin type 1 domain containing)
- SESN1 (sestrin 1)
- ST3GAL5 (ST3 beta-galactoside alpha-2,3-sialyltransferase 5)
- TEDC2 (tubulin epsilon and delta complex 2)
- ZNF148 (zinc finger protein 148)
- ZNF83 (zinc finger protein 83)
- ZNF862 (zinc finger protein 862)
